Gene list: LJP006 HA1E 24H-dasatinib-0.04
Species: Homo sapiens
Database: Enrichr library LINCS L1000 Chem Pert
Set type: genes differentially expressed after treatment with a drug or compound
Resource: https://clue.io/

Up-regulated or higher (83):
ADGRG2 ANXA4 ARMCX2 ASS1 BCL6 BEX3 BST2 CAMK2N1 CDH11 CDKN1A CEBPD CLEC11A CLU CPE CPS1 CREM CTSC CTSK CXCL6 CYBA DDIT4 DDX60 DUSP6 ECH1 ETV1
GATM GLRX GOLGA8A GOLGA8B GOLGA8H H2AC25 HERC6 HSD17B11 ID1 ID2 IFI44 IFI44L IFI6 IFIT1 IFIT3 IFITM1 IFITM2 IFITM3 ISG15 ISYNA1 KCNJ2 LGALS3BP LXN LY6E MAOB
MMP7 MYO5C NR4A2 OAS1 OAS2 OAS3 OASL P4HTM PBX1 PCSK1 PGLS PROS1 PTP4A1 PTPRO PYCARD RARRES1 RGS2 RNF128 RPS27L SEL1L3 SERPINF1 SLC37A4 STAT1 TESC TMSB15A
TMT1A TOB1 TRIM22 TUSC3 TXNIP UBR7 VDAC1 VGLL4

Down-regulated or lower (97):
- EDN1 (endothelin 1)
- POU2AF1 (POU class 2 homeobox associating factor 1)
- CD1E (CD1e molecule)
- PODXL (podocalyxin like)
- NPR3 (natriuretic peptide receptor 3)
- ADM (adrenomedullin)
- TUFT1 (tuftelin 1)
- CLDN8 (claudin 8)
- GPRC5A (G protein-coupled receptor class C group 5 member A)
- PCOLCE2 (procollagen C-endopeptidase enhancer 2)
- SEMA3C (semaphorin 3C)
- DHCR7 (7-dehydrocholesterol reductase)
- HLA-DQA1 (major histocompatibility complex, class II, DQ alpha 1)
- MYOF (myoferlin)
- GARS1 (glycyl-tRNA synthetase 1)
- DLC1 (DLC1 Rho GTPase activating protein)
- VLDLR (very low density lipoprotein receptor)
- HMGCS1 (3-hydroxy-3-methylglutaryl-CoA synthase 1)
- UCHL1 (ubiquitin C-terminal hydrolase L1)
- PFKFB3 (6-phosphofructo-2-kinase/fructose-2,6-biphosphatase 3)
- IER3 (immediate early response 3)
- STK17A (serine/threonine kinase 17a)
- FLNB (filamin B)
- ASNS (asparagine synthetase (glutamine-hydrolyzing))
- UAP1 (UDP-N-acetylglucosamine pyrophosphorylase 1)
- CFLAR (CASP8 and FADD like apoptosis regulator)
- SERPINE1 (serpin family E member 1)
- MARS1 (methionyl-tRNA synthetase 1)
- TRBC1 (T cell receptor beta constant 1)
- S100A10 (S100 calcium binding protein A10)
- ATF3 (activating transcription factor 3)
- HLA-DQB1 (major histocompatibility complex, class II, DQ beta 1)
- ADH5 (alcohol dehydrogenase 5 (class III), chi polypeptide)
- GADD45A (growth arrest and DNA damage inducible alpha)
- MFAP5 (microfibril associated protein 5)
- LDLR (low density lipoprotein receptor)
- IGKV1-5 (immunoglobulin kappa variable 1-5)
- HERPUD1 (homocysteine inducible ER protein with ubiquitin like domain 1)
- PLOD2 (procollagen-lysine,2-oxoglutarate 5-dioxygenase 2)
- RALA (RAS like proto-oncogene A)
- HSPA13 (heat shock protein family A (Hsp70) member 13)
- SLC1A4 (solute carrier family 1 member 4)
- IGKC (immunoglobulin kappa constant)
- LEF1 (lymphoid enhancer binding factor 1)
- IGKV4-1 (immunoglobulin kappa variable 4-1)
- NIBAN1 (niban apoptosis regulator 1)
- CCL2 (C-C motif chemokine ligand 2)
- YARS1 (tyrosyl-tRNA synthetase 1)
- MOK (MOK protein kinase)
- PELI1 (pellino E3 ubiquitin protein ligase 1)
- RAP1GDS1 (Rap1 GTPase-GDP dissociation stimulator 1)
- IGHM (immunoglobulin heavy constant mu)
- EMP1 (epithelial membrane protein 1)
- EAPP (E2F associated phosphoprotein)
- EGF (epidermal growth factor)
- INHBB (inhibin subunit beta B)
- HOMER2 (homer scaffold protein 2)
- SCGB2A2 (secretoglobin family 2A member 2)
- SQLE (squalene epoxidase)
- IGFBP3 (insulin like growth factor binding protein 3)
- AK4 (adenylate kinase 4)
- RCAN1 (regulator of calcineurin 1)
- PRSS23 (serine protease 23)
- ETS1 (ETS proto-oncogene 1, transcription factor)
- EFNB2 (ephrin B2)
- PDXK (pyridoxal kinase)
- JCHAIN (joining chain of multimeric IgA and IgM)
- PDGFC (platelet derived growth factor C)
- PDGFA (platelet derived growth factor subunit A)
- GADD45B (growth arrest and DNA damage inducible beta)
- TUBB2A (tubulin beta 2A class IIa)
- KLF4 (KLF transcription factor 4)
- SLC2A1 (solute carrier family 2 member 1)
- GNA15 (G protein subunit alpha 15)
- LSS (lanosterol synthase)
- CSRP2 (cysteine and glycine rich protein 2)
- MSMO1 (methylsterol monooxygenase 1)
- DESI2 (desumoylating isopeptidase 2)
- PEA15 (proliferation and apoptosis adaptor protein 15)
- SERPINB2 (serpin family B member 2)
- OXTR (oxytocin receptor)
- JUN (Jun proto-oncogene, AP-1 transcription factor subunit)
- TGFB1I1 (transforming growth factor beta 1 induced transcript 1)
- ITGB1BP1 (integrin subunit beta 1 binding protein 1)
- FDFT1 (farnesyl-diphosphate farnesyltransferase 1)
- PSMA6 (proteasome 20S subunit alpha 6)
- INSIG1 (insulin induced gene 1)
- SCD (stearoyl-CoA desaturase)
- NEK7 (NIMA related kinase 7)
- ITM2A (integral membrane protein 2A)
- ANXA1 (annexin A1)
- AMIGO2 (adhesion molecule with Ig like domain 2)
- PYCR1 (pyrroline-5-carboxylate reductase 1)
- TGFBI (transforming growth factor beta induced)
- FXYD3 (FXYD domain containing ion transport regulator 3)
- CAV1 (caveolin 1)
- FABP7 (fatty acid binding protein 7)
